Gene set: CPC006 HEPG2 6H-BRD-K57080016-80.0
Species: Homo sapiens
Database: Enrichr library LINCS L1000 Chem Pert
Set type: genes differentially expressed after treatment with a drug or compound
Resource: https://clue.io/

Up-regulated or higher (25):
FAM131B, ATP9A, MTMR7, HTR3A, CUL4B, BBLN, CENPN, ARHGEF6, GDI2, PRPF18, IFI44L, ART3, CDK10, ERG28, JMJD7, CAPN6, CRY2, PLSCR1, HNRNPDL, APOA1, ISL1, SUGCT, B3GNT1, ADH5, AKAP13

Down-regulated or lower (66):
ADAMTS7, AKR1B1, ALDH3A1, ALDH7A1, AQP1, ARHGAP33, ATP6V1C1, BAZ2A, BPESC1, CA14, CA4, CACNG4, CARMIL1, CCDC33, CCDC40, CCDC92, CCL18, CCL5, CCND2, CCR9, CDC14B, CDC40, CDH3, CDV3, CES2,
CHM, CLDN7, COMT, CREB1, CTNND1, DCPS, DDIT4, DICER1, DPY19L2P2, EHMT1, ENDOU, ENPP1, ESR1, FAM149B1, FAM153A, FAM234B, GABBR1, GAPDH, GNA15, HBB, HDAC6, HLA-DRA, HNRNPH2, HYAL4, ICMT,
IL12A, JPT2, KNOP1, LOC644450, MTCL1, NEMP1, NOP14-AS1, NPRL3, PREPL, QTGAL, REEP5, SH3BP5, SLC5A6, SMNDC1, SPAG7, TMEM230
